Organism: Homo sapiens
Source: Harmonizome dataset LINCS L1000 CMAP Signatures of Differentially Expressed Genes for Small Molecules
Set type: small molecule perturbation
Association: gene-small molecule associations by differential expression of gene following small molecule perturbation
Measurement: gene expression by L1000 assay

Increased expression (99):
1060P11.3, ABCC3, AKR1C3, ANKRD10, ARGLU1, ASCL1, ATF4, BCHE, C3, CA12, CBS, CCN5, CCNL2, CDK5RAP3, CDKN1B, CHI3L1, CITED2, COL3A1, CPE, CPSF1, CYP1B1, DDR2, DDX42, DEPP1, DKFZP586I1420,
FHL1, FRZB, GOLGA8A, GOLGA8B, GPNMB, GPX3, GULP1, GUSBP3, H1-2, H2AC6, H2BC12, H2BC12L, H2BC21, H2BC5, H2BC6, H2BC7, H2BC8, H2BC9, H3C10, HES1, HNRNPA1, HNRNPD, HNRNPDL, IFRD1, IGL,
KHDC4, KMO, LAP3, LEPR, LGALS3, MATN2, MEIS1, MEIS2, MGP, MXRA5, NACA, NBPF10, NEAT1, NFKBIA, NQO1, NUPR1, NVL, OGT, OLFM1, OPN3, PAN2, PBX1, PCBP2, PDCD4, PDE1A,
PEG10, PEG3, PKD1P1, POSTN, PTGIS, QPRT, REEP1, RGS1, RGS2, RPL10, RSRP1, SCG2, SELENOW, SLC24A3, SLC35E2B, SLC39A6, SPG11, SST, STX1A, TMT1A, TPCN1, TRA2A, TSC22D3, WSB1

Decreased expression (108):
ADO, ADRB2, AGTR1, ANOS1, B4GALT5, BCL2A1, BLCAP, CBFB, CCND1, CD59, CDC25A, CDCA4, CEACAM5, CEMIP2, CHIC2, CSNK1E, CXCL1, CXCL2, CXCL3, CXCL6, CXCL8, DACH1, DESI2, DUSP14, DUSP6,
EGR3, ELK3, EMP1, ENC1, EPHA2, ETS1, EZR, F2RL1, FAS, FOSL1, G0S2, G3BP1, HAS2, HBEGF, HMGA2, HMGCS1, ICAM1, IGFBP3, IGFBP4, IL1A, IL1B, INHBA, INSIG1, ITGA6, JADE2,
KRT5, KRT6B, LAMC2, LCN2, LEF1, LIF, LRRC8B, MAFF, MAGEA4, MALL, MAP2K3, MAT2A, MME, MMP3, MYC, NDN, NR4A3, NRIP1, OLFM4, PDGFA, PHLDA1, PHLDA2, PI3, PLAT, PLAUR,
PLS1, PNP, PPIF, PTGS2, PTHLH, PTX3, RIOX1, RPS11, RRS1, S100A10, S100A12, S100A2, S100A7, SDC4, SERPINB2, SERPINB3, SERPINB9, SFN, SIRT3, SLC16A3, SMAGP, SPRR1A, SPRR2B, SPRR3, TACSTD2,
TBP, TCL1A, TGFBR2, THBS1, TMEM185B, TNFRSF12A, TNFRSF1A, UTP3

Gene list: BRD-K02708799_GSK-1059615_HME1_3_h_10_um
